28d SLP
Rattus norvegicus, Enrichr library TG GATES 2020

Set type: genes differentially expressed in rat or human cells and tissues after a compound
Resource: https://toxico.nibiohn.go.jp/english/

Genes (52):
- Ablim3 (actin binding LIM protein family, member 3)
- Acat2 (acetyl-CoA acetyltransferase 2)
- Acss2 (acyl-CoA synthetase short-chain family member 2)
- Actr2-ps1 (actin related protein 2, pseudogene 1)
- Aldh1a1 (aldehyde dehydrogenase 1 family, member A1)
- Ammecr1l (AMMECR1 like)
- Batf2 (basic leucine zipper ATF-like transcription factor 2)
- Cdh11 (cadherin 11)
- Chd1l (chromodomain helicase DNA binding protein 1-like)
- Coil (coilin)
- Cryl1 (crystallin, lambda 1)
- Csnk2a2 (casein kinase 2 alpha 2)
- Cxcl10 (C-X-C motif chemokine ligand 10)
- Ddx60 (DEXD/H-box helicase 60)
- Efna1 (ephrin A1)
- Ephb6 (Eph receptor B6)
- Etv6 (ETS variant transcription factor 6)
- Fxyd2 (FXYD domain-containing ion transport regulator 2)
- Fzd4 (frizzled class receptor 4)
- Gfra1 (GDNF family receptor alpha 1)
- Grpel2 (GrpE-like 2, mitochondrial)
- Idi1 (isopentenyl-diphosphate delta isomerase 1)
- Igsf6 (immunoglobulin superfamily, member 6)
- Impa2 (inositol monophosphatase 2)
- Irf1 (interferon regulatory factor 1)
- Klf6 (KLF transcription factor 6)
- LOC100912093
- LOC290071 (similar to T cell receptor V-alpha J-alpha)
- Mau2 (MAU2 sister chromatid cohesion factor)
- Mipol1 (mirror-image polydactyly 1)
- Myorg (myogenesis regulating glycosidase)
- Nfe2 (nuclear factor, erythroid 2)
- Osgin1 (oxidative stress induced growth inhibitor 1)
- Pabpn1 (poly(A) binding protein, nuclear 1)
- Pcsk5 (proprotein convertase subtilisin/kexin type 5)
- Plaat1 (phospholipase A and acyltransferase 1)
- Plce1 (phospholipase C, epsilon 1)
- Plpp4 (phospholipid phosphatase 4)
- Plxnc1 (plexin C1)
- Polr1e (RNA polymerase I subunit E)
- Rbm39 (RNA binding motif protein 39)
- Rbm5 (RNA binding motif protein 5)
- Serpina7 (serpin family A member 7)
- Siah2 (siah E3 ubiquitin protein ligase 2)
- Slc39a10 (solute carrier family 39 member 10)
- Slco3a1 (solute carrier organic anion transporter family, member 3a1)
- Smad7 (SMAD family member 7)
- Spata24 (spermatogenesis associated 24)
- Tmem163 (transmembrane protein 163)
- Tomt (transmembrane O-methyltransferase)
- Tstd1 (thiosulfate sulfurtransferase like domain containing 1)
- Ugt2b34 (UDP glucuronosyltransferase 2 family, polypeptide B34)
